Organism: Homo sapiens
Source: Enrichr library LINCS L1000 Chem Pert
Set type: genes differentially expressed after treatment with a drug or compound
Resource: https://clue.io/

Up-regulated or higher (33):
ABCC3, AEBP1, BACE2, BIN1, CD81, CHEK2, COMP, CYTL1, DKK3, EIF2S3, EPCAM, FOLR1, GMDS, HOXC10, HOXC6, HSD11B1, IFITM1, IGFBP2, MXRA7, NMU, NPTX2, PDCD4, PLAU, RAC2, SERPINE2,
SFRP1, SPARC, SPP1, TCN1, TGFBR2, TSPO, UCHL1, VIM

Down-regulated or lower (66):
- HNMT (histamine N-methyltransferase)
- JUN (Jun proto-oncogene, AP-1 transcription factor subunit)
- EIF5 (eukaryotic translation initiation factor 5)
- CDC25A (cell division cycle 25A)
- CEBPA (CCAAT enhancer binding protein alpha)
- GPRC5A (G protein-coupled receptor class C group 5 member A)
- NFKBIA (NFKB inhibitor alpha)
- ESR1 (estrogen receptor 1)
- IGKC (immunoglobulin kappa constant)
- TFAP2C (transcription factor AP-2 gamma)
- NR3C1 (nuclear receptor subfamily 3 group C member 1)
- GSPT2 (G1 to S phase transition 2)
- ID3 (inhibitor of DNA binding 3)
- ZFP36 (ZFP36 zinc finger CCCH-type)
- HES1 (hes family bHLH transcription factor 1)
- CDKN1B (cyclin dependent kinase inhibitor 1B)
- PPM1D (protein phosphatase, Mg2+/Mn2+ dependent 1D)
- KLF4 (KLF transcription factor 4)
- AHNAK (AHNAK nucleoprotein)
- IGKV1-5 (immunoglobulin kappa variable 1-5)
- IER2 (immediate early response 2)
- PTPRO (protein tyrosine phosphatase receptor type O)
- BTG2 (BTG anti-proliferation factor 2)
- MCL1 (MCL1 apoptosis regulator, BCL2 family member)
- CITED2 (Cbp/p300 interacting transactivator with ED-rich tail 2)
- DDIT4 (DNA damage inducible transcript 4)
- TIPARP (TCDD inducible poly(ADP-ribose) polymerase)
- HILPDA (hypoxia inducible lipid droplet associated)
- DUSP4 (dual specificity phosphatase 4)
- AURKA (aurora kinase A)
- CDCA4 (cell division cycle associated 4)
- BAMBI (BMP and activin membrane bound inhibitor)
- CELF2 (CUGBP Elav-like family member 2)
- MAPK6 (mitogen-activated protein kinase 6)
- SLC30A1 (solute carrier family 30 member 1)
- ACKR3 (atypical chemokine receptor 3)
- CCNE2 (cyclin E2)
- IER3 (immediate early response 3)
- TMPO (thymopoietin)
- TASOR2 (transcription activation suppressor family member 2)
- GATA3 (GATA binding protein 3)
- SOX4 (SRY-box transcription factor 4)
- TSKU (tsukushi, small leucine rich proteoglycan)
- MYC (MYC proto-oncogene, bHLH transcription factor)
- DIO1 (iodothyronine deiodinase 1)
- MRPS30 (mitochondrial ribosomal protein S30)
- RND3 (Rho family GTPase 3)
- FASTKD5 (FASTK mitochondrial RNA regulator 5)
- SCGB2A2 (secretoglobin family 2A member 2)
- ZFP36L2 (ZFP36 like 2 zinc finger CCCH-type)
- JUNB (JunB proto-oncogene, AP-1 transcription factor subunit)
- ID1 (inhibitor of DNA binding 1)
- DICER1 (dicer 1, ribonuclease III)
- TLK2 (tousled like kinase 2)
- DUSP1 (dual specificity phosphatase 1)
- PFKP (phosphofructokinase, platelet)
- DNAJB1 (DnaJ heat shock protein family (Hsp40) member B1)
- NRIP1 (nuclear receptor interacting protein 1)
- IER5 (immediate early response 5)
- JADE2 (jade family PHD finger 2)
- SGK1 (serum/glucocorticoid regulated kinase 1)
- BMP2 (bone morphogenetic protein 2)
- RPP38 (ribonuclease P/MRP subunit p38)
- ZNF217 (zinc finger protein 217)
- SESN1 (sestrin 1)
- GABPB1 (GA binding protein transcription factor subunit beta 1)

Gene list: LJP006 MCF7 3H-A443654-10
